Organism: Homo sapiens
Source: CM4AI KOLF21J CRISPRi Gene Perturbation Atlas, Harmonizome

Up-regulated genes (246):
KLF9, TUBB8, DOK7, SPACA7, ZNF98, UNC45A, F2RL3, THRSP, OOSP2, KLHL34, PRDM1, ATP13A4, PRL, SEC62, PUS3, FGF16, PAPOLB, PCDHGA11, ERVV-1, CLPSL1, GJD4, VWA3A, NPNT, GOLGA6D, PRR4,
SEPTIN12, RFX5, MYF6, CCL5, USP26, NWD1, IFFO1, NPM2, ZNF474, KCNIP3, PPP1R14D, OR10A3, NKX6-3, OGFOD2, ABCB11, FABP12, ANKRD12, CCDC170, FMOD, SPINT3, CASP4, C20orf144, IGSF22, FAM131C, MYRF,
GPR85, CFP, ANKRD55, BTC, LYNX1, NOTUM, TIMD4, DTNB, DNAH14, TRPV5, PCDHB11, TK2, DLG5, SNIP1, CAPSL, GTF2H4, FBXO47, DCAF12, GAS2L2, FOLR1, F10, CCDC169, ZC3H12D, GPR62, H4C12,
APOL6, IBSP, SIX3, ASMT, LGMN, OR7C1, PCNP, PCM1, PTPRM, ADGRB3, NPR3, IQSEC1, CLRN2, DEFB131B, UBE2QL1, B3GNT9, NPPC, ROM1, GSTT2, CNR2, SERPINB2, GUCY1A1, PDXK, PON1, ECEL1,
RP1, FYB1, HBA2, DUXB, RPRD1A, ABCA9, SYCP1, QRICH2, SYT14, OR1D2, PDZRN3, C15orf62, RPEL1, LDHC, MAP3K19, ACACA, MSS51, DDX53, IQCF1, TMEM225B, PLAAT2, ANKRD33, TPPP, GCSAM, FGF20,
DHRS12, KLF1, CBY2, GYPB, CA6, FABP9, PLPP2, GREP1, PCDHGA7, ZBTB43, TM4SF5, ALOX12, KIDINS220, COL19A1, HES3, CSF1, DKK1, MAP2K7, TG, PRKAR2B, STING1, DLK1, TASOR, EEF1AKMT3, MAB21L1,
PABPC1L2B, INSL3, NTPCR, SPAG7, CCDC116, RRAD, SRGN, LTB4R2, CHADL, TAS2R10, LOC124909439, TBC1D20, ABHD5, RHAG, CLIC5, TUBB1, CALHM2, GPRIN2, PLVAP, TTLL10, HRH4, POLR2J2, MBP, PF4V1, TRPM1,
ATP6AP1, CAPN9, PRKG1, TFF2, SERPINA11, ERICH6B, TGM1, RANBP9, COBL, SLC28A3, LILRA4, ACSL4, CTSF, ZC3H3, HEXD, ETV5, SLC26A11, MUC20, BATF, TGM6, GDF10, UCP3, NELL1, SCG2, GDF6,
MMP19, GBA3, OR2L2, LCT, BDKRB1, C6orf132, OR8D4, ARGFX, KHDC3L, ABCG5, NUP188, PYHIN1, GJA3, JAGN1, ERAS, IFIT1, SLC30A1, GAL3ST2, FXYD2, IQCK, CYP26A1, KCNK15, SLC6A20, PNPO, ADAMTSL5,
SLX1A, ZNF398, BTBD18, SRD5A2, LRRC32, C20orf203, DPPA3, SNTB1, ZC3H11D, FETUB, MCHR1, PMS2, ABRA, RIIAD1, PCDHB10, HNF1A, PTH1R, DUSP13B, NOS3, MEST, CPLX1

Silenced gene: ZSCAN25
